Set: Zileuton_A-172
Species: Homo sapiens
Database: Harmonizome dataset Tahoe Therapeutics Tahoe 100M Perturbation Atlas
Description: Zileuton perturbation in A-172 cell line (Tahoe Therapeutics)
Set type: drug perturbation
Association: gene-drug perturbation associations by differential expression of gene following drug perturbation
Measurement: gene expression by RNA-seq

Increased expression (100):
- SPARC (secreted protein acidic and cysteine rich)
- ABCA1 (ATP binding cassette subfamily A member 1)
- AKAP12 (A-kinase anchoring protein 12)
- TRIO (trio Rho guanine nucleotide exchange factor)
- DLG1 (discs large MAGUK scaffold protein 1)
- SERPINE1 (serpin family E member 1)
- KCNMA1 (potassium calcium-activated channel subfamily M alpha 1)
- FNDC3B (fibronectin type III domain containing 3B)
- COL8A1 (collagen type VIII alpha 1 chain)
- KLF7 (KLF transcription factor 7)
- MYOF (myoferlin)
- UAP1 (UDP-N-acetylglucosamine pyrophosphorylase 1)
- PLAT (plasminogen activator, tissue type)
- DST (dystonin)
- GBE1 (1,4-alpha-glucan branching enzyme 1)
- C1D (C1D nuclear receptor corepressor)
- SPTBN1 (spectrin beta, non-erythrocytic 1)
- SLC39A11 (solute carrier family 39 member 11)
- PRELID2 (PRELI domain containing 2)
- FLNB (filamin B)
- ELL2 (elongation factor for RNA polymerase II 2)
- POTEF (POTE ankyrin domain family member F)
- HDAC9 (histone deacetylase 9)
- ZFP36L1 (ZFP36 like 1 zinc finger CCCH-type)
- FNIP1 (folliculin interacting protein 1)
- CACNA2D3 (calcium voltage-gated channel auxiliary subunit alpha2delta 3)
- CD109 (CD109 molecule)
- NAV1 (neuron navigator 1)
- ANKIB1 (ankyrin repeat and IBR domain containing 1)
- L1CAM (L1 cell adhesion molecule)
- IFIT2 (interferon induced protein with tetratricopeptide repeats 2)
- ESYT2 (extended synaptotagmin 2)
- SLC22A23 (solute carrier family 22 member 23)
- PHLDA1 (pleckstrin homology like domain family A member 1)
- HIVEP2 (HIVEP zinc finger 2)
- BHLHE40 (basic helix-loop-helix family member e40)
- YEATS2 (YEATS domain containing 2)
- ANO6 (anoctamin 6)
- ZNF292 (zinc finger protein 292)
- MSN (moesin)
- SBF2 (SET binding factor 2)
- RUNX1 (RUNX family transcription factor 1)
- ABCC4 (ATP binding cassette subfamily C member 4 (PEL blood group))
- UBA6 (ubiquitin like modifier activating enzyme 6)
- HIVEP3 (HIVEP zinc finger 3)
- FAM219A (family with sequence similarity 219 member A)
- ANKRD36 (ankyrin repeat domain 36)
- COL5A1 (collagen type V alpha 1 chain)
- MMP12 (matrix metallopeptidase 12)
- SEPTIN9 (septin 9)
- MTR (5-methyltetrahydrofolate-homocysteine methyltransferase)
- SP3 (Sp3 transcription factor)
- PLOD2 (procollagen-lysine,2-oxoglutarate 5-dioxygenase 2)
- ADAMTS6 (ADAM metallopeptidase with thrombospondin type 1 motif 6)
- CDC42BPA (CDC42 binding protein kinase alpha)
- VEGFA (vascular endothelial growth factor A)
- NFE2L1 (NFE2 like bZIP transcription factor 1)
- NAV2 (neuron navigator 2)
- TAPBP (TAP binding protein)
- EGFR (epidermal growth factor receptor)
- RNF144A (ring finger protein 144A)
- IMMP2L (inner mitochondrial membrane peptidase subunit 2)
- ADAM9 (ADAM metallopeptidase domain 9)
- ARRDC3 (arrestin domain containing 3)
- MYADM (myeloid associated differentiation marker)
- DCLK2 (doublecortin like kinase 2)
- ABI3BP (ABI family member 3 binding protein)
- SEMA5A (semaphorin 5A)
- ZMIZ1 (zinc finger MIZ-type containing 1)
- NCOR2 (nuclear receptor corepressor 2)
- PBX3 (PBX homeobox 3)
- SYTL3 (synaptotagmin like 3)
- CYLD (CYLD lysine 63 deubiquitinase)
- SLC8A1 (solute carrier family 8 member A1)
- RPS6KA2 (ribosomal protein S6 kinase A2)
- VPS13C (vacuolar protein sorting 13 homolog C)
- PFKP (phosphofructokinase, platelet)
- MACF1 (microtubule actin crosslinking factor 1)
- BACE2 (beta-secretase 2)
- MBNL2 (muscleblind like splicing regulator 2)
- SDK1 (sidekick cell adhesion molecule 1)
- ASAP1 (ArfGAP with SH3 domain, ankyrin repeat and PH domain 1)
- NOTCH2 (notch receptor 2)
- FOSL1 (FOS like 1, AP-1 transcription factor subunit)
- SETD5 (SET domain containing 5)
- ARL15 (ARF like GTPase 15)
- AUTS2 (activator of transcription and developmental regulator AUTS2)
- STEAP3 (STEAP3 metalloreductase)
- EGLN1 (egl-9 family hypoxia inducible factor 1)
- ITGA2 (integrin subunit alpha 2)
- TPM3 (tropomyosin 3)
- WDFY2 (WD repeat and FYVE domain containing 2)
- SLC41A2 (solute carrier family 41 member 2)
- MYH9 (myosin heavy chain 9)
- AGPAT5 (1-acylglycerol-3-phosphate O-acyltransferase 5)
- MTCL1 (microtubule crosslinking factor 1)
- TIMP2 (TIMP metallopeptidase inhibitor 2)
- PPFIBP1 (PPFIB scaffold protein 1)
- PHC3 (polyhomeotic homolog 3)
- STK10 (serine/threonine kinase 10)

Decreased expression (100):
VIM TMSB10 HSPA5 GAPDH MT2A S100A10 HLA-B PTMA S100A6 HSP90B1 SQSTM1 LMNA COL3A1 TPT1 CAVIN1 B2M CANX CSTB TMSB4X CCND1 NAP1L1 IFITM3 HLA-C MEIS2 MARCKS
ACTG1 THBS2 ANXA2 LOC112694756 AHNAK NUCKS1 ARL6IP1 COL1A2 RRBP1 EIF1 PRRC2C RPS24 RPL23 HLA-E RPL35A UBC FTL CALM2 P4HA2 RPS6 VDAC1 HDLBP SP100 HSPB1 CALM1
ARF1 HNRNPH1 TM4SF1 S100A4 MT1X RPL28 GNAS RPLP2 RPS3 TUBB4B S100A11 ARPC2 KPNB1 IFITM1 RPL12 YWHAE MYL12A RPL19 RHOBTB3 RPS8 DDX5 RPS27A H3-3B TTC3 SMC4
TPM4 ABL2 HNRNPU RPL34 MDM2 FBXO11 NPR2 ZSWIM6 RPL37A VCL RPL26 RAB1A MYL12B RAD21 RACK1 AGPAT3 PABPC1 RPLP1 RPS19 YWHAB LOX LGALS1 CEP350 GARS1 RIGI
